Organism: Homo sapiens
Source: Enrichr library L1000 Kinase and GPCR Perturbations
Set type: genes differentially expressed after knockdown, knockout, mutation or overexpression of the named gene
Resource: https://clue.io/

Up-regulated or higher (300):
A4GALT, A4GNT, ACKR4, ACVRL1, ADAM30, ADCY9, ADRA2B, AIPL1, ALOX5, ANGPT2, ANKRA2, AP1G2, APOBR, APOL5, ARF1, ARL14, ASCL3, ASH1L, ASMTL, ATAD2, ATP2B2, ATRNL1, ATXN3, ATXN3L, AVPR1A,
AVPR2, BMP3, BTBD8, C11orf58, C5AR2, CACNG5, CADM3, CAMK2A, CASP2, CCT8, CD84, CD93, CFAP46, CFAP68, CHD2, CHD4, CIAO3, CILK1, CLASP2, CLEC4A, CLSPN, CMKLR1, CNGB3, CNKSR2, CNNM3,
CNOT4, COBL, COL8A1, CREB3L2, CSH1, CSH2, CTNNAL1, CUL3, CYP11B1, CYSLTR1, DACT1, DELEC1, DIAPH2-AS1, DIAPH3, DKFZP434C153, DLGAP2, DNAH3, DNAJC4, DNASE2B, DOK3, DOT1L, DRD2, DRD3, DSCR4, DSPP,
E2F2, EML2, EPHA1, EPHA5, EPM2A, ESM1, EXOSC5, FBXO38, FCGR1A, FCGR2B, FETUB, FFAR3, FIP1L1, FLAD1, FNDC11, G6PC2, GABRA4, GABRB1, GARNL3, GFM1, GGA3, GHRHR, GLE1, GNB3, GNG13,
GOLGA8G, GP5, GPC1, GPR3, GPR75, GRID2, GRM3, H2BC21, H3C1, H3C12, H4C1, HCG4B, HECW1, HIF1A, HNRNPA3P1, HOMER3, HRH4, HS3ST3B1, HTR7, ICOSLG, IFNB1, IFT22, IFT56, IGFBP5, IGHG1,
IGLV4-60, IL17RA, IL4R, ILRUN, INE1, INHBA, INSRR, IQCH, IRF3, IRX4, JAKMIP2, KCNA1, KCNB1, KCNB2, KCNC1, KCNK15, KCNS3, KIR2DS3, LCOR, LDLRAD4, LILRB5, LIMS2, LINC00588, LINC01558, LMAN2,
LMO7, LOC100093698, LOC100130354, LOC100131532, LOC100507164, LOC220077, LOC51145, LOC729164, LPCAT4, LRRC41, LYRM9, LYSET, MAD2L1BP, MAGOH2P, MAML3, MAP1LC3B, MAP3K20, MAP7D3, MBD1, MGAT3, MGC13053, MICOS10P1, MID2, MIF, MINDY2,
MKRN3, MOGS, MRE11, MS4A5, MTCL2, MTMR10, MYB, MYO3A, NAG18, NDEL1, NEK9, NEUROG3, NGDN, NGRN, NME6, NOX3, NPHP1, NR5A1, NR6A1, NSUN7, NXPH4, ODR4, OLIG2, OR10H3, OR11A1,
OR2B6, OR2H1, OR2J3, OR2W1, OR6A2, OR7A10, OR7C1, P2RY4, PACS1, PADI4, PAGR1, PARVA, PAX4, PCDH11X, PDE5A, PDIA2, PLA2R1, PLPP1, PLVAP, PMM2, POLR2J4, POM121L2, PPBPP2, PPP2R3B, PQBP1,
PRDM5, PRMT5, PRO2964, PRRG3, PSG3, PSMF1, PTGDR2, PTPRB, PTPRF, PTS, PVT1, RAB3D, RAB40A, RAD50, RBM6, RCVRN, RGR, RHEB, RING1, RNF185, RPL35, RTEL1, RUNX2, SAP30, SARDH,
SCN3B, SHFL, SIPA1L1, SIRPA, SLC11A1, SLC27A6, SLC28A2, SLC2A4, SLC7A7, SLPI, SMAD5-AS1, SMIM2, SP100, SPG7, SPTBN5, ST8SIA3, STXBP5L, SUGP2, TAF13, TAS2R1, TAS2R14, TAS2R16, TAS2R8, TBX1, TBX5,
TCP10L, TEX41, TLX2, TM6SF1, TMEM134, TMEM161A, TMEM8B, TMSB4Y, TNFRSF4, TRHR, TRPA1, TSHZ2, TULP2, VAV2, XAB2, ZKSCAN8, ZNF12, ZNF221, ZNF287, ZNF43, ZNF549, ZNF682, ZNF688, ZNF701, ZSCAN32

Down-regulated or lower (300):
ADH6, CD46, RAD51AP1, NDUFAF3, ROBO1, TXN2, HSDL2, MED15, RPN1, AURKB, TRMT5, ENTPD2, GOLGA2P5, SMPD1, ARIH2, SND1-IT1, TUBB, SEC61A1, UTF1, ZNF614, OAZ1, SQSTM1, TUBA1C, HDAC3, MRPL13,
PTPN11, SCAMP3, SCFD1, PDPR, GZMM, RPH3AL, P3H4, ZSCAN5A, ACTMAP, PSMB5, TFDP1, BIN3-IT1, KPNA3, ZNF362, FNBP1, TIMM17A, ZDHHC7, ERG28, BIRC5, TEX11, MBNL1, SUCLG1, CLTA, TIMP1, LPP,
NDUFA9, RPRD2, SLC37A4, DTX2, EEF1E1, LAX1, LPCAT1, ATP2C1, LRP10, POLDIP2, IGLV6-57, TTC28, EFHD2, S100PBP, PSMD7, SPHK2, PDHA1, EXOG, SFT2D2, SLC38A1, ACTG2, EDDM3A, NUP98, RMND5A, PCDHA5,
DGUOK, SPTAN1, EBI3, HEXIM1, RMND5B, MCF2, MYH2, COL4A6, MIR600HG, PSRC1, TRDMT1, GDI2, CNIH3, ETNK2, RGL1, AFTPH, SYDE1, TRBC2, GLYR1, TARBP2, ERCC3, CDC73, VIM, PANK4, CLEC2B,
BMS1, TMF1, EXOSC2, NINJ2, RPS28, AZI2, PGK2, SGPP1, ABCA8, SCGB2A1, NEFH, BRMS1, RHBDD3, MIA2, IL3, RPL23, SCNN1D, ZNF185, MCAT, GSK3A, SLC38A2, SDHAF1, RBKS, ERCC6L, REST,
CNOT1, DDX47, MYH6, TUFM, CHST10, FLRT1, MAP3K14, GATD3, C1orf105, AAMP, ANKRD2, ACOXL, CMAS, PGAP6, TIAL1, DFFA, CEP85, NDUFS1, HGC6.3, ITGA10, ARHGAP17, MALT1, MLXIPL, NPTX2, NMRK2,
SEMA3D, SFRP5, CXCL5, RAB3A, CLN6, RPL13P5, HCP5, LCP1, GTF3C1, ZDHHC24, KDM4A, EYA3, SNAPC5, MED6, PLD1, PIWIL2, TNFRSF1A, EXT2, B4GALT6, ABCB9, PLA2G4A, SPTBN2, ROPN1B, PSMB8, GIPC2,
CSAD, CALML4, CTF1, SPRY1, AMIGO2, SLC35A5, SLC25A6, MTF1, TMED9, FZR1, NDFIP1, TBC1D10B, CD5L, ZNF512B, ATF7IP, RPL26, CENPS, ARFGAP2, KSR1, GIT1, CRYGD, OS9, LPAR6, TRADD, ALOX12B,
WWTR1, PNMA2, CERS2, RPS6, XIST, RFTN1, DOCK1, DPAGT1, OLFML3, RRP8, TSKS, NME1, DAG1, TMEM158, SGPL1, YWHAE, SMG5, PF4V1, SF3B3, DDB1, FKBP4, TMSB10, SGCE, ATP12A, LIPA,
TYW1, ARPC1B, PEG10, PRPSAP1, PXDN, PIK3R4, MFAP2, ARCN1, SGK1, PARVB, PLEKHM1, UCHL3, GALNT1, SMG6, TPI1, PDE3A, ATOSB, COPB2, QDPR, EMD, GPRIN2, SCT, INPPL1, DENND1B, LMO3,
ZNF280A, TARBP1, UMPS, TMED3, CCNJ, INTS5, SNX6, SLC4A7, RNF128, ZNF484, CD40LG, MED8, CXCR3, PRKY, ADM, RNPEPL1, SUB1, CHAD, SPEF1, PSMB10, KHDRBS1, VENTXP1, LOC100129361, CHEK2, ZNF468,
FABP2, GDNF, SLC7A5, CCNF, TFDP3, HELZ, SCGB1D2, DNM1, LUZP1, YBX3, CRYGC, TBL1X, TRPC3, HAUS4, PSMC3, CYB561D2, YEATS2, CLSTN1, AMBRA1, RGCC, ZNF41, VPS54, SDF2, SLCO1B3, PSEN2

Set: OXER1 knockdown 96h A375
